BRD-K86761848_-666_MCF7_6.0_h_10.0_um
Homo sapiens, Harmonizome dataset LINCS L1000 CMAP Signatures of Differentially Expressed Genes for Small Molecules

Set type: small molecule perturbation
Association: gene-small molecule associations by differential expression of gene following small molecule perturbation
Measurement: gene expression by L1000 assay

Increased expression (59):
- 1060P11.3
- ACLY (ATP citrate lyase)
- AKAP12 (A-kinase anchoring protein 12)
- AKR1C3 (aldo-keto reductase family 1 member C3)
- ALDH1A1 (aldehyde dehydrogenase 1 family member A1)
- ARHGEF2 (Rho/Rac guanine nucleotide exchange factor 2)
- BHLHE40 (basic helix-loop-helix family member e40)
- CARS1 (cysteinyl-tRNA synthetase 1)
- CPD (carboxypeptidase D)
- CXCL8 (C-X-C motif chemokine ligand 8)
- CYP1B1 (cytochrome P450 family 1 subfamily B member 1)
- DAPK1 (death associated protein kinase 1)
- DDIT3 (DNA damage inducible transcript 3)
- DDIT4 (DNA damage inducible transcript 4)
- DEPP1 (DEPP autophagy regulator 1)
- DUSP1 (dual specificity phosphatase 1)
- FADS1 (fatty acid desaturase 1)
- HERPUD1 (homocysteine inducible ER protein with ubiquitin like domain 1)
- HMGCR (3-hydroxy-3-methylglutaryl-CoA reductase)
- HMGCS1 (3-hydroxy-3-methylglutaryl-CoA synthase 1)
- IER3 (immediate early response 3)
- IFRD1 (interferon related developmental regulator 1)
- INSIG1 (insulin induced gene 1)
- JUN (Jun proto-oncogene, AP-1 transcription factor subunit)
- KLF2 (KLF transcription factor 2)
- KLF4 (KLF transcription factor 4)
- KLF6 (KLF transcription factor 6)
- KLF9 (KLF transcription factor 9)
- LDLR (low density lipoprotein receptor)
- LPIN1 (lipin 1)
- LTF (lactotransferrin)
- MAFF (MAF bZIP transcription factor F)
- MCL1 (MCL1 apoptosis regulator, BCL2 family member)
- MSMO1 (methylsterol monooxygenase 1)
- MTSS1 (MTSS I-BAR domain containing 1)
- MTUS1 (microtubule associated scaffold protein 1)
- MYC (MYC proto-oncogene, bHLH transcription factor)
- NAMPT (nicotinamide phosphoribosyltransferase)
- NEAT1 (nuclear paraspeckle assembly transcript 1)
- NFIL3 (nuclear factor, interleukin 3 regulated)
- NFKBIA (NFKB inhibitor alpha)
- NRIP1 (nuclear receptor interacting protein 1)
- PER1 (period circadian regulator 1)
- PHGDH (phosphoglycerate dehydrogenase)
- RHOB (ras homolog family member B)
- SCD (stearoyl-CoA desaturase)
- SERPINE2 (serpin family E member 2)
- SIK1 (salt inducible kinase 1)
- SLC16A4 (solute carrier family 16 member 4)
- SLC2A6 (solute carrier family 2 member 6)
- SOX4 (SRY-box transcription factor 4)
- TFPI (tissue factor pathway inhibitor)
- TIPARP (TCDD inducible poly(ADP-ribose) polymerase)
- TRIB3 (tribbles pseudokinase 3)
- TSC22D1 (TSC22 domain family member 1)
- TSC22D3 (TSC22 domain family member 3)
- TXNIP (thioredoxin interacting protein)
- WARS1 (tryptophanyl-tRNA synthetase 1)
- ZEB2 (zinc finger E-box binding homeobox 2)

Decreased expression (33):
- GALNT3 (polypeptide N-acetylgalactosaminyltransferase 3)
- YWHAE (tyrosine 3-monooxygenase/tryptophan 5-monooxygenase activation protein epsilon)
- GJA1 (gap junction protein alpha 1)
- AQP3 (aquaporin 3 (Gill blood group))
- HSPH1 (heat shock protein family H (Hsp110) member 1)
- IGL (immunoglobulin lambda locus)
- HSP90AA1 (heat shock protein 90 alpha family class A member 1)
- CNPY3 (canopy FGF signaling regulator 3)
- NELL2 (neural EGFL like 2)
- BAX (BCL2 associated X, apoptosis regulator)
- HSP90B1 (heat shock protein 90 beta family member 1)
- TM9SF2 (transmembrane 9 superfamily member 2)
- SATB2 (SATB homeobox 2)
- IGFBP2 (insulin like growth factor binding protein 2)
- JCHAIN (joining chain of multimeric IgA and IgM)
- DEGS1 (delta 4-desaturase, sphingolipid 1)
- SELENBP1 (selenium binding protein 1)
- CA2 (carbonic anhydrase 2)
- IGHM (immunoglobulin heavy constant mu)
- CXCL12 (C-X-C motif chemokine ligand 12)
- SEMA5A (semaphorin 5A)
- APP (amyloid beta precursor protein)
- EIF1AY (eukaryotic translation initiation factor 1A Y-linked)
- MXRA5 (matrix remodeling associated 5)
- GPM6B (glycoprotein M6B)
- TUBB6 (tubulin beta 6 class V)
- GPM6A (glycoprotein M6A)
- FOLR1 (folate receptor alpha)
- ARL4C (ARF like GTPase 4C)
- SLC39A6 (solute carrier family 39 member 6)
- HPGD (15-hydroxyprostaglandin dehydrogenase)
- NT5DC2 (5'-nucleotidase domain containing 2)
- ITGA6 (integrin subunit alpha 6)
